CPC006 NCIH596 6H-2,4-dideoxy-dc-45-a2-0.63
Homo sapiens, Enrichr library LINCS L1000 Chem Pert

Set type: genes differentially expressed after treatment with a drug or compound
Resource: https://clue.io/

Up-regulated or higher (89):
- ADCY1 (adenylate cyclase 1)
- AGR2 (anterior gradient 2, protein disulphide isomerase family member)
- AKAP13 (A-kinase anchoring protein 13)
- AKIRIN2-AS1
- AKR1A1 (aldo-keto reductase family 1 member A1)
- APOA1 (apolipoprotein A1)
- APOBEC3G (apolipoprotein B mRNA editing enzyme catalytic subunit 3G)
- ARID3B (AT-rich interaction domain 3B)
- CACNB2 (calcium voltage-gated channel auxiliary subunit beta 2)
- CALU (calumenin)
- CCND2 (cyclin D2)
- CD163 (CD163 molecule)
- CD4 (CD4 molecule)
- CDKN1C (cyclin dependent kinase inhibitor 1C)
- CDYL (chromodomain Y like)
- CFAP68 (cilia and flagella associated protein 68)
- CLOCK (clock circadian regulator)
- COPS7B (COP9 signalosome subunit 7B)
- COPS8 (COP9 signalosome subunit 8)
- CTSE (cathepsin E)
- DLGAP2 (DLG associated protein 2)
- DNMT1 (DNA methyltransferase 1)
- DSN1 (DSN1 component of MIS12 kinetochore complex)
- DTNA (dystrobrevin alpha)
- FAM234B (family with sequence similarity 234 member B)
- GABBR2 (gamma-aminobutyric acid type B receptor subunit 2)
- GABPB1 (GA binding protein transcription factor subunit beta 1)
- GAPDH (glyceraldehyde-3-phosphate dehydrogenase)
- H2BC8 (H2B clustered histone 8)
- HAVCR1 (hepatitis A virus cellular receptor 1)
- HTR3A (5-hydroxytryptamine receptor 3A)
- HUNK (hormonally up-regulated Neu-associated kinase)
- HUS1 (HUS1 checkpoint clamp component)
- ICMT (isoprenylcysteine carboxyl methyltransferase)
- IGF2R (insulin like growth factor 2 receptor)
- IGHM (immunoglobulin heavy constant mu)
- IL6ST (interleukin 6 cytokine family signal transducer)
- IMPDH1 (inosine monophosphate dehydrogenase 1)
- IMPG1 (interphotoreceptor matrix proteoglycan 1)
- IPO9 (importin 9)
- IQSEC3 (IQ motif and Sec7 domain ArfGEF 3)
- IREB2 (iron responsive element binding protein 2)
- KATNA1 (katanin catalytic subunit A1)
- KBTBD2 (kelch repeat and BTB domain containing 2)
- KCNA3 (potassium voltage-gated channel subfamily A member 3)
- KCND3 (potassium voltage-gated channel subfamily D member 3)
- KDM4A (lysine demethylase 4A)
- KLK8 (kallikrein related peptidase 8)
- KPNB1 (karyopherin subunit beta 1)
- LIN7A (lin-7 cell polarity scaffold A)
- MAP2K2 (mitogen-activated protein kinase kinase 2)
- MARS1 (methionyl-tRNA synthetase 1)
- MEIS3P1 (Meis homeobox 3 pseudogene 1)
- MSX1 (msh homeobox 1)
- MTMR7 (myotubularin related protein 7)
- MVB12B (multivesicular body subunit 12B)
- MYBL2 (MYB proto-oncogene like 2)
- NBR1 (NBR1 autophagy cargo receptor)
- NCR3 (natural cytotoxicity triggering receptor 3)
- NOX4 (NADPH oxidase 4)
- NPM1 (nucleophosmin 1)
- NRG1 (neuregulin 1)
- NTRK2 (neurotrophic receptor tyrosine kinase 2)
- PATJ (PATJ crumbs cell polarity complex component)
- PIGF (phosphatidylinositol glycan anchor biosynthesis class F)
- PLPBP (pyridoxal phosphate binding protein)
- PLXNB2 (plexin B2)
- PRNP (prion protein (Kanno blood group))
- PTPRC (protein tyrosine phosphatase receptor type C)
- PUS7L (pseudouridine synthase 7 like)
- PWP1 (PWP1 homolog, endonuclein)
- RB1 (RB transcriptional corepressor 1)
- RBKS (ribokinase)
- SFRP1 (secreted frizzled related protein 1)
- SNRPD3 (small nuclear ribonucleoprotein D3 polypeptide)
- SYNRG (synergin gamma)
- TAPBPL (TAP binding protein like)
- TBC1D1 (TBC1 domain family member 1)
- TGM2 (transglutaminase 2)
- TJAP1 (tight junction associated protein 1)
- TM4SF1 (transmembrane 4 L six family member 1)
- TOX4 (TOX high mobility group box family member 4)
- TPI1 (triosephosphate isomerase 1)
- UBR7 (ubiquitin protein ligase E3 component n-recognin 7)
- WASHC3 (WASH complex subunit 3)
- XK (X-linked Kx blood group antigen, Kell and VPS13A binding protein)
- YIPF1 (Yip1 domain family member 1)
- ZNF10 (zinc finger protein 10)
- ZNF365 (zinc finger protein 365)

Down-regulated or lower (51):
ABCF3, ADAMTS2, ADCY2, APOC4, ASGR2, ATP5F1D, BAHD1, BDH2, BRCA2, C11orf71, C6orf62, CASP6, CAV1, CDK16, CEACAM5, CHST7, CNTN2, COL8A1, CRYGC, DHRS2, DIAPH2-AS1, DOCK6, DPYD, DTNB, EIF1AX,
FAM120A, FLOT1, FLT1, FMO2, GABRR2, GNG11, H1-1, H2AC11, HADHA, HADHB, HHEX, HOXA10, HSF1, KLHL21, KYAT3, LAMB4, PSMC6, PTGS1, PUM2, RAB11FIP2, RHOA, SQOR, TMT1A, ZNF862, ZNF91,
ZSCAN12
